Organism: Mus musculus
Source: Enrichr library RNAseq Automatic GEO Signatures Mouse
Set type: genes differentially expressed between conditions of a GEO RNA-seq study

Up-regulated or higher (250):
1810010H24Rik, 5430402E10Rik, 6430571L13Rik, Abca8a, Abcb9, Abcd3, Acacb, Acadl, Acadm, Acadvl, Acat1, Aco2, Adgrf5, Adra1a, Adrb3, Adtrp, Afg1l, Agl, Ak3, Akap19, Aldh1a1, Aldh6a1, Amigo2, Amotl2, Aox3,
Apoo, Aqp7, Arl4a, Armh4, Aspg, Atp1a2, Axin2, B3gat2, Baiap3, Bche, Bckdha, Bcl7a, Bmp3, Bnc2, Ca14, Cachd1, Cbs, Ccdc85a, Cdkl5, Chchd10, Chpt1, Cidea, Ckmt2, Clic5, Clybl,
Coasy, Cox7a1, Cpm, Cpne4, Cpt1b, Cpt2, Crat, Crls1, Cs, Cxadr, Cyc1, Cyp4b1, Dbt, Decr1, Dlk1, Dlst, Dnajc21, Dtna, Echdc1, Eci1, Epb41l5, Etfa, Etfb, Etfdh, Eya2,
Fabp3, Fam107a, Fam124a, Fam13a, Fastkd1, Fbxo40, Fgf13, Fhl5, Fibin, Fmo1, Fmo2, Folh1, Gabrq, Gatd3a, Gbe1, Gja6, Gk, Gli1, Glul, Gm10053, Gm12123, Gm13255, Gm14862, Gm15732, Gm16588,
Gm43595, Gm8506, Gm9797, Gnpat, Gpam, Gpr139, Gpx3, Grin2b, Grpel1, Gsta4, Gys2, H2bc21, Hadhb, Hibch, Hic1, Hoxd4, Hycc2, Id1, Idh3a, Idh3b, Ifi27, Igf2, Il31ra, Insr, Irs1,
Jph1, Kansl1l, Kcna5, Kcnc2, Kcne3, Kcnrg, Kcns1, Kctd16, Kitl, Kiz, Klf9, Kng2, L2hgdh, Ldhb, Dld, Letmd1, Lrrc7, Lrtm1, Lurap1, Masp2, Matcap2, Mcrip2, Mecr, Mgl2, Miga2,
Mlxipl, Mpc2, Mpzl2, Mrps35, Mst1r, mt-Nd3, Mtfp1, Muc13, Mylk4, Myo5b, Ndufab1, Ndufv1, Npy1r, Nrg4, Ntm, Nudt12, Ogdh, Or2t43, Otop1, Pank1, Paqr9, Pde1c, Pdp2, Perm1, Pfkfb1,
Pgr, Plcb4, Pld6, Plin5, Ppara, Ppargc1a, Ppargc1b, Ppif, Ppl, Ppp1r3b, Prame62, Prex2, Prkar2b, Prob1, Ptgdr, Ptgfr, Pxdc1, Pygl, Rarb, Rasd2, Reep6, Retsat, Rgcc, Rhpn2, Riiad1,
Rmdn1, Sack1g, Scn4b, Sdha, Serpina10, Slc1a3, Slc25a32, Slc25a35, Slc25a42, Slc27a2, Slc2a4, Slc4a4, Slc9a2, Sntb1, Sorbs1, Spata17, Sphkap, Srl, Stbd1, Stradb, Sucla2, Suclg1, Sult1a1, Tcim, Timp4,
Tmem143, Tmem79, Tnfrsf19, Trpc3, Trpc5, Trpm3, Tst, Tuba8, Tunar, Uqcr10, Uqcrc1, Uqcrc2, Uqcrfs1, Vldlr, Vwa3a, Vwc2, Wdr93, Wnt11, Wnt2b, Xndc1, Xrcc6, Ybx2, Zfp30, Zfp457, Zfp874a

Down-regulated or lower (250):
1700064H15Rik, 9030624G23Rik, Abhd12, Adgre1, Ahr, Aif1, Aim2, Aldh18a1, Aldh3b1, Alox5ap, Alpk1, Apobr, Apoe, Arhgap11a, Arl4c, Arpc4, Arpc5, Arrb2, Art2a, Atox1, Atp8b4, B4galnt1, Bax, Bcl2l11, Bcl3,
Bid, Bmp2k, Bub1b, C1qa, Capza1-ps1, Card9, Ccdc88b, Ccr5, Ccr7, Cd14, Cd244a, Cd52, Cd72, Cdh11, Cdk1, Cdkn2a, Cdt1, Cenpe, Cep55, Chpf, Ciita, Clca3a2, Clec4a3, Clic1, Cndp2,
Col11a2, Col15a1, Coro1a, Crabp2, Csf3r, Cthrc1, Cx3cr1, Cxcl2, Cyp4f16, Cyp4f18, D030025P21Rik, Def6, Dok3, Dscam, Dusp18, Dynlt1b, Efhd2, Epsti1, Espl1, Evi2a, Eya4, Ezr, F10, F5, Fabp5,
Fam167a, Fcgr1, Fcgr4, Fcrl2, Fes, Fgd3, Fgr, Fmnl1, Fxyd5, Fyb1, Fzd9, Gbp2b, Glis3, Gm10780, Gm15931, Gm17271, Gm17455, Gm17541, Gm21748, GM21860, Gm43802, Gnpda1, Gpc1, Gpr35, Gpsm3,
Grem1, H2-Aa, H2-Ab1, H2-Eb1, H2af-ps2, H2ax, H2bc18, H2bc22, H3c15, H4c11, H4c6, Has1, Hck, Hcls1, Htra4, I830077J02Rik, Ier5, Ifi30, Il4ra, Inhbb, Inpp5d, Irf5, Itga11, Itgam, Kcnn4,
Kif11, Kif26b, Klrb1b, Klrd1, Knstrn, Lacc1, Lcp2, Lfng, Lgals3bp, Lilra6, Lnx1, Lpcat2, Lpxn, Lrp12, Lrrc25, Ly86, Lyn, Mafb, Map3k14, Marchf1, Marcks, Mcm7, Mefv, Melk, Mfsd1,
Micall2, Nav3, Ncapg2, Ncf1, Nectin4, Nfam1, Nfatc2, Nfkbie, Nfkbiz, Nhs, Nkg7, Nlrp1a, Nlrp1b, Nlrp1c-ps, Nostrin, Nr4a2, Ntpcr, Nudt14, Nusap1, Olr1, Otulinl, P2ry6, Pcdhb15, Pcna, Pdpn,
Pfkfb4, Pik3ap1, Pik3cd, Pik3cg, Pim1, Pira13, Piwil2, Pld3, Pld4, Plk3, Prex1, Prg4, Psd4, Pstpip1, Ptk7, Ptpn6, Ptpre, Rab31, Rab8b, Rarres1, Rgs18, Rgs19, Rhog, Ripk3, Rnf149,
Rnf180, Rnf19b, RP23-145I16.3, Rps6ka1, Rubcnl, Runx1, Sbno2, Sdc3, Sdk2, Selplg, Sertad4, Sgpl1, Sh3pxd2b, Shisa5, Sirpb1c, Slc7a7, Slfn10, Slfn2, Slit2, Smim3, Snx8, Socs3, Sphk1, Spi1, Spn,
Srgn, Stap1, Steap1, Stx11, Susd3, Tacc3, Tagap, Tasl, Themis2, Tifa, Tlr9, Tmem181b-ps, Tmem268, Tnfsf14, Tnfsf15, Tnn, Treml2, Twf2, Ugt1a7c, Unc93b1, Vav1, Vav3, Was, Zc3h12d, Zmynd15

Gene set: Col15A1 Unexpectedly Atherosclerotic Lesions GSE94661 1
Study: GSE94661
